CD8A
Homo sapiens, Harmonizome dataset LINCS L1000 CMAP CRISPR Knockout Consensus Signatures

CD8a molecule. The CD8 antigen is a cell surface glycoprotein found on most cytotoxic T lymphocytes that mediates efficient cell-cell interactions within the immune system. The CD8 antigen acts as a coreceptor with the T-cell receptor on the T lymphocyte to recognize antigens displayed by an antigen presenting cell in the context of class I MHC molecules. The coreceptor functions as either a homodimer composed of two alpha chains or as a heterodimer composed of one alpha and one beta chain. Both alpha and beta chains share significant homology to immunoglobulin variable light chains. This gene encodes the CD8 alpha chain. Multiple transcript variants encoding different isoforms have been found for this gene. [provided by RefSeq, Nov 2011] (NCBI Entrez Gene Database, 925)

Link: https://ncbi.nlm.nih.gov/gene/925
Set type: gene perturbation
Association: gene-gene associations by differential expression of gene A following perturbation of gene B
Measurement: gene expression by L1000 assay

Increased expression (250):
CXCL12 SFRP4 THBS2 LGALS3BP NPIPB3 TFPI2 MX1 PBX3 SCGB2A1 SFRP1 FGFR1 RET XIC PEG3 MATN2 RAB11FIP1 MME CA2 UCHL1 MYH10 BAX EEF1A2 KLF6 CEACAM5 PLLP
CD200 SCNN1A NCOA3 IFI27 LGALS13 F3 PDGFRL FIS1 LGALS4 CLIC5 CDH1 OGN SPINK1 ALB CDC20 CRABP1 IFRD2 TFF1 FBLN5 CLEC11A LEFTY1 FILIP1L ZNF160 TTC39A COL14A1
ASCL1 ISG15 IFIT1 PTGIS HOXC6 TNNC1 HSPB8 ZNF721 MEG3 GAS1 BMP7 ANKRD11 THBS1 ENPP1 ACTA2 DPYSL3 ANXA6 ANK2 COL10A1 PXDN AZGP1 KRT23 FHOD3 AKAP12 CXCL14
OPHN1 LTB MUC5AC PNMA8A NPEPL1 LIMCH1 DCN C7 CXCL8 BEX1 BAMBI RGS5 PELI1 FBXW12 COLEC11 PCOLCE MGLL RTN2 TSPAN8 SCNN1B ZC2HC1A ATP8B1 TFF3 THBS4 TAC1
LCP1 ZBTB20 CLTB ARMCX1 TMEM255A ESR1 SEMA5A CCN2 GPR137B TPPP3 PAPSS2 RFTN1 CLN8 SERPINA5 ZNF611 AK1 COG7 NEBL RXYLT1 SOX11 CYP4B1 MTUS1 PTPRN2 COX5A MUC5B
EIF5A COL4A3 GPC3 TNNT1 INSR HELLS PADI2 TCN1 OXTR TUBB2B CALCA CDH11 CCT2 GTF2H3 RETREG1 LAMP5 GULP1 ZC3HAV1 RRAD TSPYL5 HSPD1 FBN1 TWIST1 PEBP1 BICC1
IFI6 EHHADH AURKB FSTL1 DNAJB6 ISLR SCD5 PPFIBP1 PPT2 MPO ADGRL2 TMEM63A IDH2 TFRC ACKR3 OLFML3 PEG10 NDE1 GREM1 SGCE TIMP2 CDV3 MBL2 GAL FCGBP
PDGFRA ATP6V1H COL16A1 BHLHE41 SNX7 PRR11 FGA STMN2 HAUS2 EMP2 SPARC TTN TNNI1 NEFM DDR2 AEBP1 NOLC1 SIX1 DLK1 NFATC3 PCSK1N FA2H MAB21L2 BEX3 RYR1
CEACAM7 ECM1 PRKX L1CAM ADGRG6 TFDP1 DLST USP13 MFAP5 PABPC3 MSLN CLDN3 MXRA5 GLT8D2 HSPA5 SSPN PFKFB3 ZNF44 KLHL41 TSPAN3 MUC2 ASS1 SLC4A4 ZFHX4 DEFB1
ATP1A2 ASPN SEMA3B WSB1 HEY1 RARRES2 RRAGD ATP10B CEACAM1 RUFY3 CHIT1 MAP2K7 MAP9 WDTC1 ALDOA MANF KCNK12 BPHL LAMP3 BNC2 SEZ6L2 GUSBP3 ATP2A2 INAVA TACC2

Decreased expression (247):
HS2ST1, CSRP3, RPS4Y1, TPSAB1, KRT17, LTF, C1QB, TACSTD2, CSTA, FCER1G, SLC1A3, S100A8, MS4A4A, TMEM158, ALOX5, CD163, RPS5, CD14, SERPINB2, MS4A6A, GRIA2, SFN, TRIB2, RHOB, ADARB1,
REG1A, VSIG4, RIN2, RNASE1, PDGFC, MRPS30, PLCB1, RALB, KANK1, C1QA, TCTA, CST3, COPS7A, KRT6A, DRC9, GFAP, TGFBI, CD320, ALG6, EXOSC4, CXCL13, STAB1, REG3A, S100A9, GALNT1,
CHN2, GCLC, MCOLN1, CXCL11, ATP6V0E2, PRF1, FCGR2B, SSBP2, COMT, EIF1AY, SLC16A1, AKAP7, SSX1, FUCA1, KDM5D, CCR1, CYFIP1, S100A2, RGS2, DGS2, CHI3L2, AMD1, CPB1, SPOCK1, ARHGEF3,
ZNF266, SCRG1, HIC2, SERPINE2, RNASE6, MRTFB, FGFR3, CHN1, AQP3, RERE, CXCL9, H1-2, NDP, TSPAN13, TMEM106B, MAGEB2, BMI1, CCL18, NXT2, F13A1, STK38L, KMO, PDLIM4, NACC2, FBXL5,
SDHAF3, CYP1B1, EMP3, CAV1, GLUL, RCHY1, TGFB1, PRAME, CLU, KYNU, BASP1, SNX10, CEP70, TSPAN7, DPM3, AGR2, CNR1, GJA1, QDPR, GGA1, GZMA, FGR, OGFOD3, H2AC8, MAGEA3,
NOTCH2, IDO1, LUC7L3, FGF13, MGAT2, MGAM, CCL13, MARCHF1, ASNS, PKP1, MET, DEFA5, RXRA, GLUD1, ANKRD17, STX6, GNAO1, PTRH2, PLTP, TMEM126B, SAR1B, C1orf115, FBXO7, CTNNA2, NCKAP1,
RNF6, PMP22, H2BC12, PLBD1, LY86, SLCO2B1, PSMD10, TMEM135, COL4A5, MIOS, ABHD6, SGMS1, KCTD5, PDLIM1, TNFAIP2, EFHD2, RPS6KC1, FCGR2A, RAB6A, ODC1, PTK2, SERPINI1, KRT14, TRIM37, INSIG2,
NRGN, MED21, STEAP1, SAP30, WDR44, CD86, UTP18, UQCR10, G6PD, NIT1, HDAC9, IL2RB, RELB, CAMKK2, DNAJC24, SORD, CDKN2A, BIK, DMXL2, TPD52L1, CRYL1, ENTPD1, PICALM, KRT5, CRKL,
TLR4, C2CD2, GALNT7, CDCP1, IL13RA1, ACACA, PPP3CA, ABCE1, KIF1B, FPR1, CCN3, CLCN3, CHPT1, SSX2IP, THAP12, EMP1, DHRS11, ARB2A, PLA2G4A, RIT1, LEF1, PEA15, SCARA3, SCLY, TBC1D31,
CHAC1, ST18, MKNK1, MAFB, CASC3, ACO1, CD9, SHROOM2, LGALS2, PARP8, PXN, SLC38A6, ACP3, HPSE, LGALS3, TLN1, ARL4A, PIN1, KRT6B, LRRC59, TLK2, CD209
